Gene list: Wdr5 Recruits Cohort Onset GSE126207 2
Species: Homo sapiens
Database: Enrichr library RNAseq Automatic GEO Signatures Human
Study: GSE126207
Set type: genes differentially expressed between conditions of a GEO RNA-seq study

Up-regulated or higher (250):
ABHD4 ACSL1 ACSS2 ADARB1 ADGRB2 ADGRL1 AGFG2 AIG1 ALAD AMDHD2 ANKRD33B ANKRD42 APAF1 APLP2 ARHGEF3 ARID3B ARMC9 ASAP3 ASMTL ASPNAT ATP6V0A1 ATP6V0D1 ATP6V1C1 ATP6V1E1 ATP7B
ATP8B2 B3GNT4 BCL2L11 BMP6 BMPR1A C20orf204 CALCOCO1 CALR CAMK2G CAMSAP2 CARD19 CBX8 CDC42EP3 CDK18 CDKN1A CDKN2B CDKN2D CETN2 CFAP53 CHST11 CLEC17A CLIP2 CLMN CLTCL1 CORO2A
CPED1 CPNE3 CPT1A CTTNBP2NL CX3CR1 CXXC1 CYB5R1 CYP46A1 DACT3 DBNL DENND3 DHCR7 DNAJB11 DNAL1 DPF3 DRAM1 DRC10 DRP2 DYRK3 EFNA3 EIF4EBP2 EPB41L2 EPB41L5 ERCC2 ESAM
FBXL20 FGFRL1 FHDC1 FNBP1L FUCA1 GAB2 GAL3ST4 GALE GALNT10 GALNT3 GCDH GDF11 GIPR GLCE GM2A GNG7 GPC2 GPN3 GPR155 GRK5 GSKIP GTF2B H1-0 HDAC3 HEMK1
HINFP HIP1 HLA-DQA1 HLA-DQB1 HLA-E HNRNPLL HRH3 HSP90B1 ICAM5 IFNGR1 IFT43 IL1RAP INPP5F IQCE IQCN ITSN1 JAG1 KBTBD8 KCNC3 KCNJ2 KCTD21 LBH LLNLF-187D8.1 LTA4H LTBP2
MAFF MAP2K3 MAP3K9 MAPK8 MGAM2 MPV17L2 MUC20 MVD MXD1 MYO1H NATD1 NCKAP1 NEK6 NLRC4 NLRP7 NPC2 NPHP4 NQO2 NR4A3 NUP93 OAS3 ONECUT2 PCYOX1 PDE4DIP PILRA
PLEKHB2 PMEPA1 PPARD PPM1F PRKACA PRKCB PTPN12 RAB11FIP1 RAB24 RABL2A RALGAPA2 RANBP10 RAP1GAP RAPH1 RBBP5 RFX2 RGL1 RGS8 RNF11 RNF24 RP11-309L24.4 RPS6KA2 RRAGD RSPH1 RYBP
SATB1 SAXO2 SC5D SERAC1 SERPINB9 SERPINI1 SFMBT2 SH3BP5 SLC23A2 SLC25A30 SLC31A1 SLC38A12 SLC4A5 SMIM14 SNN SNX29 SORBS1 SPIRE2 SPRYD7 SRCIN1 SSTR3 ST8SIA1 STARD9 STOML1 STX1A
STX3 SUN1 SYAP1 SYNJ1 SYP TAC3 TBCCD1 TCAF1 TCEA3 TCTN3 TDRD7 TECPR2 TENT5C TINCR TLN2 TMED7-TICAM2 TMEM170B TMEM81 TMOD2 TNXB TPMT TPPP TPRG1L TRAFD1 TRIM25
TRIM36 TRIM44 TRIP10 TULP3 TXK TYW1B UAP1L1 UBAP2 USP44 VAMP1 VASH2 VCL VPS26A VWA3B WDCP WDR31 WDR47 WHRN YPEL2 ZCCHC14 ZFHX2 ZNF445 ZNF555 ZNF789 ZNF791

Down-regulated or lower (250):
AARS1, ADNP, AGPAT3, AICDA, ALDH5A1, ALOX5AP, ANK1, ANO6, APOL6, ARAF, ARID1B, ARID2, ASB2, ATXN2L, B4GALT3, BACH2, BAZ1A, BCL2L1, BCL7A, BCOR, BEST3, BLK, BLTP3A, BMP3, BRD1,
BRPF3, BTN3A2, CABLES1, CAPZA1, CARMIL2, CARS1, CASD1, CCDC12, CCPG1, CD27, CD37, CD79A, CDK13, CEBPG, CERK, CERS2, CHMP7, CHST15, CLEC2D, CSF2RB, CTD-2207O23.3, CTDSP2, CTPS1, CUL1, CXCR4,
CYTIP, DBN1, DCK, DCTD, DDX6, DENND1A, DEPTOR, DOCK8, DOK3, DTX1, DYRK1A, E2F5, ECPAS, EGLN1, EHMT1, EIF4G2, EIF5A, ELF1, EPC1, EPC2, EVI2B, EVL, FAM167A, FAM53B, FAM78A,
FBXW4, FCRLA, FERMT3, FGD3, FLI1, FMNL1, GALNT7, GARS1, GASK1B, GRAP, GRK2, GRPEL2, GSR, GTF2A1, HAX1, HCFC1, HDAC7, HIPK3, HMGXB4, HNRNPUL1, HPS4, HSH2D, IFNGR2, IGLC2, IGLC3,
IGLV2-11, IGLV2-14, IL2RG, IL4R, INHBE, INPP5D, INPPL1, INTS6, IRAK1, ITGAL, JADE1, JADE2, KAT5, KAT6B, KCNQ5, KLHL42, LARP1, LARP1B, LAT2, LCK, LEF1, LIG3, LIMD2, LMO2, LONP1,
LOXL2, LRATD2, LRRC8D, LTB, MARF1, MCPH1, MDM2, MFSD6, MGAT3, MGAT4B, MIA2, MID1IP1, MRPS18B, MSN, MTHFD1L, MTHFD2, MTMR1, MYC, MZB1, NBN, NCF1C, NELFCD, NFE2L1, NFE2L2, NFKB1,
NLRC3, NSMAF, NUCKS1, NUGGC, NUP50, NUP88, OGFRL1, P2RX5, P4HTM, PATZ1, PCIF1, PCK2, PEF1, PHF2, PIK3IP1, PITPNC1, PITPNM2, PLEK, PLEKHA2, PLEKHG1, PLEKHM2, POGK, POU2AF1, PPP3CC, PPP4R3A,
PRDM15, PSAT1, PSD4, PTK2B, PTPN7, PTPN9, PUM2, RAB3GAP1, RCC2, RCSD1, REPIN1, RHOH, RIOX2, RUBCNL, S1PR2, SASH3, SCIMP, SENP6, SETD7, SH3TC1, SHISA5, SHMT2, SLAMF6, SLC43A1, SLC6A9,
SLC7A1, SLCO3A1, SMAD1, SMG5, SNTB1, SPRED2, ST14, STAT6, STS, STXBP6, TAF9, TAGAP, TARS1, TCF3, TIFA, TIMCC, TLE5, TMEM101, TMEM131L, TMEM268, TMEM38A, TMPO, TMX4, TRAF5, TRIB3,
TRMT2B, TSEN15, TTC7A, TTC9, TUBB, TUBGCP3, U2AF2, UBTF, UGT8, USP7, VOPP1, VPS52, VWC2, WARS1, WASF3, WEE1, XBP1, ZC3H4, ZCCHC10, ZCCHC3, ZDHHC2, ZHX2, ZMYND8, ZNF592, ZNF76
